Guided Self-Organization Recapitulates Bioengineered GSE80538 1
Homo sapiens, Enrichr library RNAseq Automatic GEO Signatures Human

Study: GSE80538
Set type: genes differentially expressed between conditions of a GEO RNA-seq study

Up-regulated or higher (250):
CHDH, HOXA7, APBB2, ELP1, DTX4, SIK3, GARRE1, MAFF, PBX1, N4BP3, IRX1, PROX1, RNF157, DLG5, DGKZ, PAX5, FRAT1, FBXO30, FAM117B, LBX1, MADCAM1, NTN4, SYT6, SEMA6D, AC009014.3,
KLHL4, CXADR, WNK3, B3GALT6, HSP90AA6P, BDH1, PCSK1, NTN1, EPHA4, NLRX1, NPPC, TNRC6B, ACSL3, FRAT2, DBI, PARP8, CCDC136, JMJD1C, FBXO27, TOX2, SNX18P3, RAC3, HOXD4, PGK1, AKAP1,
PRR5L, MEIS1, AMPH, CALM3, OGA, SLC27A4, ZDHHC22, ARL4C, YWHAH, SC5D, HOXA2, KCNK10, TOX, NSFL1C, PAX2, CRLF1, TMEM47, PRMT8, MFAP3, EXOC6B, DRP2, GNAL, AHDC1, TRAPPC10, ZMAT4,
MLLT3, DCAF12L2, ZFR2, DGKK, LARGE1, ZNF483, SFMBT1, PHOX2B, HACD2, CITED4, ZNF521, PPP1R26, HTRA1, OXCT1, BCR, PLEKHA7, SLC6A8, CABIN1, HAPLN4, LINGO3, TOX3, ANKFY1, HUWE1, NLN, BEND7,
PENK, CHD6, LASP1NB, FGFR1, POU3F4, SEMA6A, FRAS1, ST6GAL2, WWP2, CACNA2D2, LRP1B, FAM193A, NBAS, PFKL, HOXB3, PCDH19, SETD2, CPNE9, ZNF704, UST, SLC38A1, WNT3, FAM13B, GPRIN2, RP11-231C18.3,
FAM222A, TMEM255A, ADARB2, UBFD1, ZIC2, IBA57, MNMIP1, HRH3, PDE1B, ZNF423, CRYBG3, IFT54, CHRD, CD24, FGF12, ALDH6A1, ANKRD18CP, ST8SIA3, SORCS3, HSD11B2, TNIP1, ANOS1, ACOT7, MTCL2, EFNB3,
PRUNE1, TAC1, PCDHGC4, LPCAT1, YBX2, ZHX2, ARHGEF10L, TTBK2, FAM167A, ACACA, OTULINL, GLRA1, ZDHHC2, RERE, HK2, LHPP, C16orf46, ANO2, CDC42BPB, ST8SIA4, HOXA3, TAFA5, PIK3CD, TNXB, CXXC4,
BOK, RYR1, ZIM2, IRX2-DT, IRX5, ZFYVE9, ANKRD6, PIM1, NALF2, PNCK, RP11-403I13.4, ACVR1B, PLCB4, EML5, MXD1, TBC1D10C, DNAJB6, LRRC37A4P, GREM1, TENM2, GRM4, CREBRF, PCDH8, NETO2, UNCX,
TMEM229A, NRG2, EPHB6, RORA, NECTIN1, PTN, ADGRV1, FZR1, IGLON5, STRBP, ITSN1, SRGAP2B, FOXB1, MAPK10, SLC27A3, RND2, KCTD3, RNF220, CHST2, DRAXIN, ZMYND12, AR, CTNNBIP1, BMP6, LMBR1,
NPTX2, CDC42SE2, EPHB1, SCUBE2, KHDRBS2, CNNM2, ZNRF3, EXTL3, B4GALT2, F8, TUNAR, PBX3, POMK, EFNA2, IRX2, RAB3IP, CAMTA1, ECRG4, NUP93, HECW2, HOXB2, PPP1R14C, IKZF1, YPEL1, LDB2

Down-regulated or lower (250):
A2M, AACS, ABCC4, AC110615.1, ACOT13, ACP5, ADAMTS4, AHRR, AKR1B15, ALDH1A3, ALOX12, AMBN, ANAPC13, ANKRD49, ANXA7, APOD, APOOL, ARL2BP, ATOH7, ATP5MJ, ATP5MK, ATP6V1G1, BCAP29, BCHE, BCRP3,
BIRC7, BNIP1, BPGM, BPNT1, BRI3, BTN3A3, C6orf120, CAPN3, CASP7, CASS4, CAV2, CCL2, CCND2, CD22, CDK15, CDK18, CDKN2C, CEMIP, CFAP68, CHST8, CLTA, CNIH1, CNPY2, COG5, COXFA4,
CPNE3, CRTAP, CRYM, CYB561D1, DCT, DENND3, DMRTA2, DUSP3, DYNLT2, EEF1AKMT3, EEPD1, EFNB2, EGFL6, EIF2AK3, ENDOD1, EPB41L3, ERGIC2, ERICH5, FAM50A, FAP, FASTK, FDX2, FEZF2, FILIP1, FLCN,
FNIP1, FOSL1, FOXN4, GANC, GAS7, GCA, GIPC1, GIPR, GLRX, GNG10, HADHB, HELZ2, HEY1, HMGN3, HNRNPLP2, HS1BP3, HSCB, IAH1, IER3IP1, IFIT3, IFT25, IL10RA, INTS10, INTS6, IRF9,
ITGA2, KLHL31, KRT8P12, LANCL1, LBH, LGALS8, LIAS, LOXL1, LRRC39, LRRC57, LRRC8E, LYG1, LYRM7, LYSET, MCTS1, MDM2, MEF2C, MLANA, MOCS2, MPV17, MRI1, MRPS24, MST1L, MSTO1, MTCP1,
MYCBPAP, MYO6, MYRF, NAB2, NAPEPLD, NCCRP1, NDUFA1, NDUFB3, NEURL2, NFE2L2, NHLRC3, NIPSNAP3A, NIT2, NOA1, NOAZFP, NOX4, NPC2, NPFFR2, NPL, NQO1, NR4A2, NUS1P2, ORMDL1, PCDHGA8, PDGFC,
PHLDA1, PIK3IP1, PIR, PLAT, PLAUR, PLEKHM1P1, POLR3GL, POT1, PROSER2, PRRC1, PSME1, PTCHD4, PTGES, RAB7B, RABGGTB, RAMAC, RAX, RENBP, RFFL, RINT1, RIT1, RMDN1, RNASEK, RNASEL, RP11-444E17.6,
RP11-44M6.3, RP11-864I4.1, RP11-89K11.1, RP11-96L14.7, RPL17-C18orf32, RPL26L1, RPS27L, RRM2B, RSAD1, RSRP1, RWDD1, RXYLT1, SAT2, SDCBP, SDCCAG8, SEC16B, SEC22B, SEC61B, SEMA3A, SERP1, SESN3, SETD7, SLC24A5, SLC39A13, SLC45A2,
SLC47A1, SMIM30, SNX32, SOAT1, SOD1, SOX5, SPG21, SPIN2B, SSR4, ST3GAL4, STAT1, STK10, STRA6, SULT1A3, SURF1, TATDN3, TCIM, TFAP2C, TIFA, TMC8, TMED5, TMEM120B, TMSB4X, TNFRSF14, TNFRSF9,
TRAPPC3, TRIB1, TRMT9B, TRPM1, TRPT1, TSPAN10, TSPYL2, TYR, TYRP1, UAP1L1, UBXN8, UNC13D, UQCRHL, UTP11, VPS41, WDR5B, XPNPEP1, ZMAT3, ZNF225, ZNF335, ZNF467, ZNF702P, ZNF75A, ZNF829, ZSWIM8
